Organism: Mus musculus
Source: Enrichr library Disease Perturbations from GEO
Set type: genes differentially expressed in disease samples or models against controls
Resource: http://www.ncbi.nlm.nih.gov/geo/

Up-regulated or higher (552):
2410024N13Rik, 9330175E14Rik, 9930111J21Rik2, A530040E14Rik, Acod1, Acp5, Adgre1, AF251705, AI607873, Aif1, Aim2, Aldh1a2, Alkal1, Anpep, Aoah, Apoe, Apol11b, Apol6, Apol7b, Apol7c, Apol9b, Arhgap11a, Arhgap30, Arhgdib, Arhgef12,
Art2b, Asf1b, Atp6v0d2, Atp8b4, AW112010, B2m, Batf2, BC023105, BC094916, BC147527, Bcl2a1a, Bcl2a1c, Bcl2a1d, Brip1, Bst1, Bst2, Bub1, Bub1b, C1qa, C1qb, C1qc, C1qtnf3, C1rb, C1s1, C1s2,
C2, C3, C3ar1, C4a, Calhm6, Capg, Casp1, Casp4, Ccdc122, Ccl12, Ccl19, Ccl2, Ccl3, Ccl5, Ccl6, Ccl7, Ccl8, Ccna2, Ccnb1, Ccne2, Ccr2, Ccr5, Ccr6, Ccr8, Cd180,
Cd200r4, Cd226, Cd274, Cd28, Cd300lf, Cd3d, Cd3e, Cd3g, Cd4, Cd48, Cd52, Cd53, Cd6, Cd68, Cd69, Cd72, Cd74, Cd80, Cd83, Cd84, Cd86, Cd8a, Cd96, Cdk1, Cdkn1a,
Cenpf, Cenpi, Cenpq, Cep55, Cfb, Chil3, Ciita, Cip2a, Clcn7, Clec12a, Clec4a1, Clec4a3, Clec4d, Clec4e, Clec4n, Clec5a, Clec7a, Clec9a, Cmpk2, Coro1a, Coxfa4l3, Csf2rb, Csf2rb2, Cst7, Ctla4,
Ctsc, Ctss, Ctsw, Ctsz, Cx3cr1, Cxcl10, Cxcl11, Cxcl13, Cxcl16, Cxcl5, Cxcl9, Cxcr3, Cxcr6, Cybb, Cyp2a22, Cysltr2, Cyth4, Ddias, Ddx60, Depdc1a, Dhx58, Dnase1l3, Dock10, Dtx3l, Ect2,
Eif2ak2, Epsti1, Erap1, F10, Fcer1g, Fcgr1, Fcgr3, Fcgr4, Fgl2, Fpr2, Fyb1, Gas2l3, Gatm, Gbgt1, Gbp11, Gbp2, Gbp2b, Gbp3, Gbp4, Gbp5, Gbp6, Gbp7, Gbp8, Gbp9, Gdap10,
Gimap3, Gimap7, Gla, Glipr2, Gm12185, Gm12250, Gm4841, Gm5424, Gm5431, Gm7609, Gm8221, Gna15, Gpnmb, Gpr141, Gpr141b, Gpr171, Gpr33, Gpr65, Gvin-ps3, Gvin-ps6, Gvin1, Gvin2, Gvin4, Gzmb, Gzmk,
H1f5, H2-Aa, H2-Ab1, H2-DMa, H2-DMb2, H2-Ea, H2-Eb1, H2-Eb2, H2-K1, H2-K2, H2-L, H2-M2, H2-M3, H2-Oa, H2-Q1, H2-Q5, H2-Q6, H2-Q7, H2-Q8, H2-T10, H2-T22, H2-T23, H2-T25, H2bc23, H2bc3,
H2bc7, H3c10, H3c11, H3c14, H3c2, H3c3, H3c6, H3c8, H4c6, Havcr2, Hcls1, Hells, Herc6, Hif1a, Hk3, Hmgb2, Hmox1, Hpgds, Hpse, Icos, Ido1, Ifi202b, Ifi203, Ifi205, Ifi209,
Ifi211, Ifi213, Ifi27, Ifi27l2a, Ifi30, Ifi44, Ifi47, Ifih1, Ifit1, Ifit2, Ifit3, Ifit3b, Ifng, Ighv1-26, Igkc, Igkv10-96, Igkv4-59, Igkv4-68, Igkv4-80, Igkv5-43, Igkv6-15, Igsf6, Iigp1b, Iigp1c, Il10ra,
Il12b, Il12rb2, Il18bp, Il18rap, Il1a, Il1b, Il1rn, Il21r, Il23r, Il2rb, Il2rg, Il33, Inhba, Irf1, Irf5, Irf7, Irf8, Irf9, Irgm1, Irgm2, Isg15, Itgal, Itgam, Itgax, Itgb2,
Itih4, Itk, Jchain, Kif11, Kif15, Kif20b, Kif22, Klra2, Klrb1b, Klrc1, Klrg1, Klri1, Klrk1, Knl1, Kynu, Lacc1, Lair1, Lamp3, Lap3, Laptm5, Lat, Lax1, Lck, Lcn2, Lcp2,
Lgals3bp, Lgals9, Lilrb4a, Lilrb4b, LOC100038947, LOC435333, LOC637260, Lpcat2, Lpxn, Lrg1, Lst1, Ly6a, Ly6c1, Ly6i, Ly75, Ly86, Ly9, Ly96, Mafb, Malt1, Mcemp1, Mcm6, Mela, Milr1, Mir186,
Mis18bp1, Mki67, Mlkl, Mmp12, Mmp13, Mmp14, Mpeg1, Ms4a4b, Ms4a4c, Ms4a6b, Ms4a6c, Ms4a6d, Ms4a7, Msr1, Mthfd2, Mx1, Mx2, Myo1f, Naip2, Nampt, Ncapg, Ncapg2, Ncf1, Nckap1l, Nfkbie,
Nkg7, Nlrc5, Nlrp1c-ps, Nos2, Nt5c3, Nuf2, Oas1a, Oas2, Oas3, Oasl2, Ogfr, Or13a27, Or2aj6, Or52a24, Or5d39, Or5v1b, Orm1, P2ry10, P2ry13, P2ry14, Parp11, Parp12, Parp14, Parvg, Pclaf,
Pdcd1lg2, Phf11a, Phf11c, Phf11d, Pik3cg, Pira11, Pira2, Pla2g1b, Pla2g2d, Pla2g7, Plaat3, Plac8, Plbd1, Pld4, Plek, Pnp, Prim1, Procr, Psmb10, Psmb8, Psmb9, Psme1, Psme2, Psme2b, Ptafr,
Ptpn22, Ptpn6, Ptprc, Rab32, Rab7b, Rac2, Racgap1, Rasgrp1, Rgs1, Rigi, Rnf149, Rnf19b, Rnf213, Rnu2-10, Rrm2, Rsad2, Rtp4, Saa3, Samd9l, Samhd1, Sema4a, Sema4d, Serpina3f, Serpina3h, Serpinb9,
Setdb2, Sfrp1, Shcbp1, Siglec1, Sirpa, Slamf1, Slamf7, Slamf8, Slamf9, Slc11a1, Slc15a3, Slc26a4, Slc7a11, Slc7a2, Slc7a8, Slfn1, Slfn10, Slfn2, Slfn8, Slfn9, Smc2, Smpdl3b, Snord118, Snord14d, Snord14e,
Snord1b, Snx10, Sp110, Sp140l1, Sp140l2, Spc25, Spi1, Stat1, Stat2, Stat4, Steap4, Sting1, Tacc3, Tagap, Tap1, Tap2, Tapbp, Tapbpl, Tbxas1, Tgfbi, Tgtp1, Themis, Themis2, Thy1, Tifa,
Timp1, Tlr1, Tlr11, Tlr12, Tlr13, Tlr2, Tlr7, Tmem106a, Tmem229b, Tnf, Tnfaip2, Tnfaip3, Tnfrsf1b, Tnfrsf9, Tnip3, Top2a, Lcp1, Tpx2, Trafd1, Trat1, Trgv6, Trim12a, Trim12c, Trim21, Trim30a,
Trim30d, Trim30e-ps1, Trim5, Trip13, Trpm2, Ttc39c, Tyrobp, Ubd, Ube2l6, Unc93b1, Usp18, Vaultrc5, Vav1, Vcam1, Vmn1r4, Vmn2r71, Vmn2r78, Vnn1, Wars1, Wfdc17, Xaf1, Xcr1, Xlr4c, Zbp1, Zfp709,
Zfp947, Zfp991

Down-regulated or lower (48):
- Cd209c (CD209c antigen)
- Acta1 (actin alpha 1, skeletal muscle)
- Or5ac16 (olfactory receptor family 5 subfamily AC member 16)
- Retnlg (resistin like gamma)
- Slc5a12 (solute carrier family 5 (sodium/glucose cotransporter), member 12)
- Cxcr2 (C-X-C motif chemokine receptor 2)
- Rgs2 (regulator of G-protein signaling 2)
- Egr1 (early growth response 1)
- Edn1 (endothelin 1)
- Alas2 (aminolevulinic acid synthase 2, erythroid)
- Krt26 (keratin 26)
- Ampd1 (adenosine monophosphate deaminase 1)
- Ca4 (carbonic anhydrase 4)
- Cd209a (CD209a antigen)
- Neb (nebulin)
- Nr1d1 (nuclear receptor subfamily 1, group D, member 1)
- Tnnc2 (troponin C2, fast)
- Mmp9 (matrix metallopeptidase 9)
- Igkv4-91 (immunoglobulin kappa chain variable 4-91)
- Btg2 (BTG anti-proliferation factor 2)
- Pvalb (parvalbumin)
- Snord104 (small nucleolar RNA, C/D box 104)
- Dbp (D site albumin promoter binding protein)
- Tnnt3 (troponin T3, skeletal, fast)
- Myh1 (myosin, heavy polypeptide 1, skeletal muscle, adult)
- Daw1 (dynein assembly factor with WDR repeat domains 1)
- Tbx3 (T-box 3)
- Mybpc1 (myosin binding protein C, slow-type)
- Atp2a1 (ATPase, Ca++ transporting, cardiac muscle, fast twitch 1)
- Or6c66b (olfactory receptor family 6 subfamily C member 66B)
- Depp1 (DEPP1 autophagy regulator)
- Myh2 (myosin, heavy polypeptide 2, skeletal muscle, adult)
- Mup3 (major urinary protein 3)
- H19 (H19, imprinted maternally expressed transcript)
- Fhl5 (four and a half LIM domains 5)
- Pcdh12 (protocadherin 12)
- Erdr1x (erythroid differentiation regulator 1 x)
- Myot (myotilin)
- Fos (Fos proto-oncogene, AP-1 transcription factor subunit)
- Mylpf (myosin light chain, phosphorylatable, fast skeletal muscle)
- Myl1 (myosin, light polypeptide 1)
- Mir145a (microRNA 145a)
- Ccn1 (cellular communication network factor 1)
- Tpm2 (tropomyosin 2, beta)
- Cd101 (CD101 antigen)
- Myl2 (myosin, light polypeptide 2, regulatory, cardiac, slow)
- Tnni3 (troponin I, cardiac 3)
- Actn3 (actinin alpha 3)

Gene set: pulmonary tuberculosis DOID-2957 mouse GSE48027 sample 831
Study: GSE48027
